Organism: Homo sapiens
Source: Enrichr library L1000 Kinase and GPCR Perturbations
Set type: genes differentially expressed after knockdown, knockout, mutation or overexpression of the named gene
Resource: https://clue.io/

Up-regulated or higher (300):
WAPL, H2AC15, ZNF442, NFKB2, GRM4, RPS9, NSD3, CACNG3, CLK3, DNAI4, NSA2, EDA, RBBP4, MRPL52, RNF167, IFIH1, ZNF112, SEMG2, IFI6, FAM20B, SOX2, EEA1, ZC3H3, KCNB1, ADGRL3,
API5, STT3A, SLC12A2, ATP8B3, CDK17, MAPT, ROR2, LINC02249, SIGLEC8, RNF126, GLRX, RPL10L, ZNF609, AARS1, PSG9, KCNK3, AFAP1, RBMS3, STAT1, GNL2, MOB3B, NEUROG2, UFSP2, ICAM1, LINC01558,
RPL7, HHIPL2, HOXB1, RASSF9, SND1, ENOPH1, ATP6V1G1, AZGP1, P2RX2, LBX1, LRP8, ID2, PGF, MLH3, ENTREP2, ZNF235, TM4SF5, SP110, RPS14P3, PRKN, NOTCH1, NALF2, DAXX, CHERP, EHD4,
MCF2L-AS1, IRF3, CILK1, FZD7, MAPK10, RAB9A, PRDM9, GRM7, KRT19P2, ARID5B, KCNK15, MAP1LC3B, NTRK3, PEX19, VAV3, YIPF6, TMEM140, HERC6, MDFIC, GLG1, NDUFA5, PODXL2, AP5Z1, PRKAG2, TRIM45,
ZNF287, LOC157562, SYNJ2BP, TRIL, DICER1, LOC257152, B3GALT1, C2CD3, MYEF2, SSR1, PPP1R3D, PPP2R5A, NALF1, HP, PDHB, SORCS3, GPR37, MOCS1, SMIM7, PPID, HOXB8, MAMLD1, NPAS2, MMP27, MUS81,
FSTL3, ZNF770, NR2C2, GORASP2, NCAM1, ZBTB7B, TPO, C1QL1, CAMP, OR2J2, FUT4, MCCC1, PDE1B, AVPR1A, CA10, ZNF696, ACBD3, TOM1, R3HCC1L, HPCAL4, ARID5A, PSMB9, RFX1, VPS37C, HDLBP,
LINC00474, ATP6V1F, CCDC51, PDCD6, SPTBN5, EPB41L4A, TDRD3, PFDN2, OXR1, SEC16A, KCND3, MAST3, MAPK8, GABRA2, AFF4, SF3B2, ZNF239, FAM215A, KCNA2, CYP11B2, RPL18, ARID3A, H4C7, OTUD4, CHODL,
LHX2, UTS2, GHSR, USH2A, FMNL1, CEP97, KCNK1, REL, STAM2, RBMS1, PDHX, CPEB3, ESR2, ADCY8, TRIM48, MINK1, ZNF460, CXCR2, LONRF3, IQSEC2, PTENP1, LINC00652, LOC100505870, HMGCS1, MVD,
TIPARP, SMR3A, FAM107A, DRD5, FSCN2, CYRIB, EMC1, ANKRD12, GPR22, ADAMTS13, SLCO1C1, PSMD9, OR3A2, SUPT5H, STEAP4, LYPD3, ARHGAP12, DNAAF1, AHI1, MEF2C, EPS15L1, ROGDI, ST8SIA2, FOXD3, ELOVL5,
PPP4R4, ADAMTSL2, ZNF148, BPY2, SPTBN2, SENP6, EMSY, MMP1, GPD2, EIF3G, SH3BP5, ZC3H15, RBM12B, FAM174B, NAGLU, PLXNB3, CUEDC1, SH3TC2, STX1A, JADE1, ZFP36, PCDH17, SLC7A11, KDM1A, IFNA10,
SCARB1, LIPE, TRIM62, GKN1, FIG4, ARHGEF15, RRAD, KCNIP1, MC5R, NUDT9, DAGLA, PSG11, KCNS1, RBP4, IKZF2, ST8SIA3, DOP1A, PDE1A, SLC2A4, ALOX15, ESRRA, KLK11, STRN4, IFT25, DHRS7,
SLC35F6, PTAFR, PTPN1, RBM42, BCL9, MCC, N4BP3, USP2, STAP2, NUDT11, GNAL, SLC6A2, HERC2P3, SMPX, B3GALT4, CATSPERB, USPL1, MYH10, SDCBP, GOLGA8G, PDE4C, STXBP5L, ATP6V0A4, FRMPD4, CTDNEP1

Down-regulated or lower (300):
COX11, ANGPT4, TGM5, RSPH6A, G6PC2, NCOR1, ZNF174, ARF5, KIR3DX1, NUP153, KCNB2, LIMD1, FHL3, TBC1D13, UNC45A, CDK2, BTBD2, SLC13A4, GALNT7, LPA, AKT1, FBXO21, TLK1, KSR1, HAAO,
CHAF1B, NME1, TGIF2, MVK, GSN-AS1, WFS1, JPT2, CLDN11, OR5I1, ASMTL-AS1, LRRC75B, MKNK1, MIF, ATP6V0A1, CAD, DCAF17, CRTAM, NT5DC2, ADGRB2, MALT1, HNF1A, ANKRD28, SPTLC1, NRF1, MYOZ3,
GGA3, ADAMTS7, LMO1, IVD, PTPRG, HUNK, COL18A1, NCAM2, MAPK11, ACKR2, WDR4, PDX1, MOSPD2, CPN1, CRYZ, BLOC1S1, ICMT, FKBPL, ZNF234, TIMM44, CHRNA6, EEF1AKMT2, SMYD5, TMOD3, PIK3R4,
PPCDC, EIF4ENIF1, MCM2, LINC01565, PVT1, PLA2G3, DCAF11, SRM, RUNX3, GP9, SNTB2, CTAGE1, SRSF1, FRMD8, OGG1, CACFD1, ZNF268, RC3H2, ZNF197, TUBG1, EXOG, INSRR, SSTR1, UBE3C, NUBP2,
TOR1A, RECQL5, OR7E19P, MBD3, FAM153A, CBR1, MCPH1, CACNG5, CRYBB2, INPP5J, RIC3, WDR70, OGFOD2, KIR2DL3, ZNF839, ZBTB14, MRPS14, PAX3, CRYBG2, TEC, HOXC13, PDCD1, TBC1D1, DENND1C, TEX261,
CTLA4, PARD6B, VPS28, ADI1, PCDHB13, SMC5, UBXN4, LPAR2, WDR82, PHF10, CEP55, MAP3K14, KAT8, MTMR4, RNF34, TUB, CDK13, MGAT2, DGKQ, SLC24A2, DRP2, TSPY1, GRIN2C, NEK1, ZBTB6,
PIWIL2, UBE3B, SLC25A16, NOL11, S100A3, GPT, ARHGAP10, PRKCA, TAF5L, FANCC, COG2, ZNF142, GINS4, CST8, TUBB, KCNV2, CLN8, RAD54L2, WRAP53, ZER1, GRIP1, SGF29, AP3B2, FOXD2, STX2,
CRLF1, SLC26A6, ALPK3, SHMT2, UTF1, AVPR1B, TRDMT1, RPL8, DPY19L1, RRP8, BRD8, SPTB, GABRA6, DDX43, TTC22, TARBP2, HIRIP3, TMEM143, PRAMEF12, S1PR2, BAG3, RNF11, PRPF38B, TCEA1, GUCY2D,
EMC3, CCIN, RNASEH2B, CHST5, SEC23B, MCM3AP, MEN1, HKDC1, TFDP3, GALR1, SOWAHC, PDE6G, FN3K, TSC2, BTN2A3P, EBNA1BP2, SLC37A4, GSTCD, KLHDC2, WDR45, EXTL2, TRBV10-2, AMACR, RBPJL, PCDHGA1,
SIRT5, TBL1Y, SOAT2, TCOF1, MGA, JRK, CEMP1, MYG1, PCDHB17P, MIS12, NSUN7, RGSL1, PPM1G, POLR2D, HLA-DOA, SUPT4H1, PCDHA5, ERCC8, PATZ1, HOXD9, TTC4, FNDC8, GBX1, KRIT1, KCNK7,
IARS2, PPP2R5D, F12, ZZZ3, IMPDH2, HS3ST1, MTHFR, EXOSC7, LY6G6E, ZMYM4, MUC8, CUL4B, MPI, CIITA, TEDAR, OPRL1, EVPL, FGF23, RNF208, SLC6A11, APPL1, CROCC, TMEM94, RBM38, ABCA7,
CCND1, TMEM186, PRPSAP1, ZNF556, MAST2, EN2, OSM, NAA40, NR2C1, TCERG1, FOXJ3, MPL, SEPTIN8, LOC647070, JAK3, MAPKAPK3, S100G, MDH1, AVL9, MAP3K3, NTSR1, MYCNOS, ERMAP, SLC18A1, PYGM

Gene list: GPR176 knockdown 96h MCF7
